levodopa
Homo sapiens, Harmonizome dataset LINCS L1000 CMAP Chemical Perturbation Consensus Signatures

Set type: small molecule perturbation
Association: gene-small molecule associations by differential expression of gene following small molecule perturbation
Measurement: gene expression by L1000 assay

Increased expression (6):
TLR4, RBM34, ABHD6, PPARG, GK3, TUBGCP5

Decreased expression (9):
NUP85 SUMO4 LLGL2 CKMT2 TOMM34 GGA3 FAF1 SSX2IP BTBD3
